Organism: Homo sapiens
Source: Enrichr library LINCS L1000 Chem Pert Consensus Sigs
Set type: genes differentially expressed after treatment with a drug or compound
Resource: https://maayanlab.cloud/sigcom-lincs/#/Download

Up-regulated or higher (241):
ABHD4 ACTL6A AHCYL2 AK1 AK4 AKR1B10 AKR1C2 ALDH1A1 ALDH3A1 ALDH3B2 ANK3 ANO1 ANXA1 ANXA3 AP1S1 AP1S2 APOBEC3B ARMCX2 ATF3 ATP10B AURKB AUTS2 B4GALT6 BDNF BIN1
BLMH BPHL BSCL2 BTG3 BUB1 CA4 CAPNS1 CAV2 CCNA2 CCNB1 CD14 CD151 CD200 CDC42 CDCA4 CDH3 CDK2AP2 CEP55 CHD8 CHEK1 CHI3L1 CHIT1 CIAO3 CIT CLDN1
CLDN8 CLEC11A COPS7A COTL1 CSGALNACT1 CSNK2A1 CTSZ CXCL8 CYP1B1 CYP24A1 CYP4B1 DAXX DEFB1 DEFB4A DHRS3 DLGAP5 DUOX2 DUSP2 E2F2 ECT2 EGR2 EIF5 ELF5 ERAP2 EREG
FADD FAM171A1 FGFR3 FHOD3 FLG FMO2 FOSB FOXJ2 G6PD GALC GALNT12 GBP1 GCA GINS3 GINS4 GNG3 GPATCH8 GPI GPRC5B GPX2 GRB14 GSDME GSTP1 GYPC HEBP1
HHEX HJURP HOXB7 HPGD HSDL2 IDE IGLL1 IKBKE IL2RG IPCEF1 IRF4 ITGB3 ITM2A ITPR1 KCNJ16 KDM6A KIF11 KIF14 KIF18A KIF20A KIF23 KIF5C KLHL9 KPNA4 KRT81
KYNU LCP1 LY6D LY75 MAL MALL MAP1B MCM10 MEF2C MKI67 MLF2 MLLT11 MMP12 MPO MRPS2 MSH2 MYO5A NACC2 NAMPT NCAPD2 NCF2 NCKAP1L NFE2L3 NIPSNAP2 NMT2
NQO1 NR4A2 NRN1 OLFM1 PADI2 PAK1 PARL PCLO PCNA PDHA1 PEA15 PFKL PFN2 PIR PLBD1 PLK1 PLP1 POLE2 POLR2I PPP2R5E PPP6C PRKCH PSMD3 PTBP3 PTGER3
QPCT RAB11FIP1 RAD23B RAD51AP1 RBM3 RFC3 RGCC RNF167 RRM1 RTN3 S100A2 S100A7 S100A9 SCYL3 SDHAF3 SH3GL3 SHCBP1 SIK1 SIRT3 SLC2A3 SLPI SMARCA1 SMARCD2 SMC1A SNAP25
SNAPC1 SNRPB SOSTDC1 SOX10 SPAG5 SPC25 SPP1 SRC STAT5A STEAP3 STUB1 STXBP6 SUV39H1 TALDO1 TASP1 TFPI2 TG TIE1 TKT TMEM255A TNFAIP3 TOB2 TPX2 TRIM68 TSPO
TTC19 TTC3 TTK TUBA4A TUBB TUBB2A TUBB3 TUBB4B TYRP1 UBE2C UCHL1 VSNL1 WFDC2 YWHAB YWHAH ZBTB18

Down-regulated or lower (244):
PLN, BST2, PLA2G2A, ZHX2, ASPN, TXNDC9, HTRA1, GPER1, SORBS3, CDH11, LPAR2, RAPGEF5, TIMP3, AEBP1, EPHA3, SOBP, MYLK, AQP3, SNAI2, RIPOR2, TFPI, COL3A1, OSBPL10, TRIM14, MTCL1,
RBM34, SPRED2, TMEM59, ADH5, ATP8B1, CEPT1, OSBPL8, LGR5, XPO7, LXN, CP, RPS27L, WDTC1, FN1, AMDHD2, HSD17B11, PLSCR4, HMGCS1, GUCY1A1, S100A4, F13A1, HBB, TLE1, MTUS1, REEP1,
GNAS, NCOA2, PXDN, OAS1, DNALI1, DCN, EXT1, TPP1, SERPINF1, PPBP, EPYC, RAB29, SLC39A14, LUM, MTRR, RRS1, TNFRSF10B, SLC16A1, ATP2A3, C2CD5, ITGB4, NPIPA1, BMI1, RABEP2, TXNIP,
ECM1, NPY1R, CHN2, DNAJC12, RUNX1, TPM2, EFR3A, EPCAM, DCHS1, NAT1, SPINK2, IRF7, PGGHG, CXCL14, SPRY4, APOA1, PRDX2, MT1M, IGFBP2, SCD, UCP2, KRT23, LYPLA1, THBS2, FLNC,
SERF2, LPCAT1, A2M, PDGFC, CUL4A, SDC2, ADCY9, FAM13B, LYZ, PPP3CA, TMEM70, SSR4, PDLIM3, CCNG2, TBC1D8, VCAM1, ASS1, TSPYL5, SLC4A4, LY96, RASA1, SERPINA3, RTN2, PLEKHA5, DNAJC1,
S100P, ABLIM1, HECA, LGALS3BP, ANKRD10, STK10, TSPAN13, MT1G, MXI1, CLGN, PPP1R3C, METRN, CALHM2, FST, LPIN1, COL6A2, DEPP1, TPD52, ESR1, LTF, FBLN2, CLIC4, HSPA1A, SERPING1, FMOD,
CASP7, TBX3, FRZB, EEF1A2, ST6GAL1, ADAMTS5, HNMT, IRAK1, RSAD2, ISCU, ABAT, SLC30A1, TENT4A, NRCAM, DNAJA3, NPDC1, IKZF1, RGS5, SELENOP, MT1E, CFB, RAP1GAP2, PCOLCE, HTR2B, ZNF721,
SLCO3A1, DAB2, IFI27, TCF7, PIK3C2B, CTSK, EIF5A, SLC6A8, DPYSL2, FSTL1, MMP2, DACH1, CXCL12, LAMP5, GREM1, WASHC4, THBS1, ZNF91, ADIRF, IFRD2, DUSP7, SCUBE2, EVI2A, MT1F, SPARCL1,
RAMP1, FKBP11, CNPY3, MMP11, MAP7, COX6C, MT1X, RNASET2, CAMK2N1, CBFB, QPRT, SMPDL3A, SERPINA5, PROM1, TMT1A, FCGR3B, TLR4, SH3YL1, IFI6, SGCE, TSPAN8, SPON2, RET, BANP, HACD2,
MT1H, PHACTR2, NR2F2, TAGLN, NPIPB3, LEPROTL1, ZNF160, SDC1, REXO2, BGN, TMEM176B, CDIPT, C1R, DPP4, SLC38A2, MAOB, CERS2, DIPK1A, FILIP1L

Gene set: Ubenimex
